Set: MCF7 CARMOFUR 100NM 24H
Species: Homo sapiens
Database: Enrichr library Sciplex Drug Perturbation Signatures 2025
Set type: genes differentially expressed after treatment with a drug or compound
Resource: https://jaspar.elixir.no/

Up-regulated or higher (498):
ABCA5, ABCC5, ACTG1, ADCY8, ADNP, ADRM1, AEBP2, AFTPH, AGAP3, AKAP12, AKAP9, ANAPC11, ANKRD13C, ANLN, ANO6, AP2M1, APOLD1, APPBP2, ARHGAP11B, ARHGAP12, ARHGDIA, ARHGEF4, ARID1A, ARIH1, ARL15,
ARSG, ARTN, ASAP1, ASAP2, ATF7IP, ATP13A1, ATP5F1D, ATP6AP1, ATP9A, ATXN2, AUH, B3GALNT2, BABAM2, BANP, BARD1, BASP1, BAZ1A, BAZ1B, BCAP31, BCAS1, BCAS3, BCL2, BCL9L, BLM, BMP7,
BOD1L1, BPTF, BSG, BTBD9, BTN3A3, CADM1, CALM1, CALM2, CALR, CAPNS1, CARM1, CBFA2T3, CBX3, CBX5, CCDC125, CCDC85C, CCND1, CCND3, CCNI, CCNY, CCSER1, CCT2, CCT5, CDC42SE1, CDIPT,
CDK8, CDKN1B, CDPF1, CDT1, CDYL, CERT1, CHD4, CHD8, CHLSN, CHST15, CLDN3, CLDN4, CLIP1, CLSTN1, CLTA, CLTC, CMYA5, COG4, COL5A1, COX4I1, COX8A, CPSF6, CRK, CRYBG1, CSE1L,
CTDSPL2, CTNND2, CTSD, CUEDC1, DENND4A, DIAPH1, DNAAF5, DNAJC5, DNM2, DOCK1, DOCK4, DOCK5, DSPP, DSTYK, DTNA, DTNB, DYNC2I2, ECHS1, EEF1D, EIF3I, EIF4A1, EIF4B, EMC10, EMCN, EML1,
ENAH, ENPP1, EP300, EPB41L5, EPHA4, EPN1, EXD3, EXOC3, EYA2, EZH2, FAF2, FAM193B, FBXL17, FBXL18, FBXO11, FLNA, FOXK2, FOXN3, FOXO1, FTH1, FUS, FXYD3, GAPDH, GATA3, GDI2,
GKAP1, GNA14, GNAS, GNB1, GNPTAB, GOLGA4, GPBP1, GPHRA, GRB2, GRN, H3-3B, HACD3, HACL2, HCFC1, HELLS, HELZ, HERC1, HLTF, HM13, HNRNPA2B1, HNRNPC, HNRNPD, HNRNPUL1, HSPH1, IER3,
IFI27, IGFBP4, ILRUN, INPP4B, INTS6, ISG20L2, ITGA3, ITSN2, JAK1, KANK2, KARS1, KAT6A, KCTD20, KDM4C, KHDC4, KHDRBS1, KIF14, KIF21A, KMT2D, KPNA6, KRT19, KRT8, KRT80, KTN1, LARP1,
LCOR, LGALS3BP, LIMS1, LLGL2, LOC112694756, LONRF2, LOXL2, LRPPRC, LRRFIP2, LSM4, LY6E, MAP2K2, MAPKAPK2, MAVS, MBD4, MBOAT7, MBTD1, MCC, MCL1, MDM2, MGAT4A, MGLL, MGMT, MLLT10, MRPL13,
MRPL41, MRPS23, MRTFA, MSI2, MSL2, MTMR3, MTSS1, MYL6, MYO10, MYO5C, N4BP3, NAA50, NBAS, NCAM2, NCAPD2, NCAPG2, NDUFA13, NDUFS8, NEDD4L, NFX1, NHP2, NINL, NMD3, NOL10, NPAT,
NPEPPS, NSD1, NT5C2, NUCKS1, NUFIP2, NUP160, ORAI2, OSBPL2, P4HB, PABPC1, PACS1, PACS2, PALLD, PCBP2, PCM1, PCSK6, PDAP1, PDZD2, PERP, PHB2, PHF21A, PITPNA, PLEC, PLEKHB2, PLK2,
POGZ, POLDIP3, POLH, POLR3C, POTEF, POU2F1, PPM1D, PPM1G, PPP1R15B, PPP1R9A, PPP3CA, PPP6R3, PRKAR1A, PRKCA, PRKCSH, PRKD1, PRPF3, PRR11, PRRC2C, PRUNE1, PSMD1, PSMD14, PSMD2, PSMD4, PSMD6,
PTGES2, PTMA, PTPN1, PTPN11, PTPRJ, PTPRK, PTTG1IP, PUM1, PUM3, QSER1, R3HDM2, RAB10, RAB3D, RAB6A, RAD21, RALGAPA2, RAPGEF1, RBFOX2, RC3H1, RCOR1, RDX, REST, REV1, RHOBTB3, RMDN1,
ROCK2, RPL10A, RPL11, RPL12, RPL14, RPL15, RPL18, RPL21, RPL28, RPL3, RPL30, RPL32, RPL34, RPL37, RPL37A, RPL39, RPL4, RPL5, RPL7, RPLP0, RPLP1, RPN2, RPS12, RPS15, RPS16,
RPS17, RPS20, RPS21, RPS24, RPS29, RPS3, RPS3A, RPS5, RPS6KB1, RPS6KB2, RPS8, RPS9, RPSA, RRBP1, RSL24D1, SAMD1, SAP30BP, SBNO1, SCAF1, SDK1, SEC24B, SEPTIN6, SERBP1, SERP1, SERPINA3,
SF1, SFSWAP, SHISA9, SIN3A, SIPA1L1, SIPA1L3, SLC2A4RG, SLC30A5, SLC35F5, SLC37A1, SLC39A6, SLC3A2, SLC4A7, SLX4IP, SMARCA2, SMARCA4, SMIM44, SMURF2, SMYD3, SNRPD3, SNTB2, SNX29, SOX4, SPATS2, SPTBN1,
SQLE, SQSTM1, SRBD1, SRRM2, ST3GAL3, STC1, STRN3, SUMF2, SUPT6H, SVIL, SYDE2, SYMPK, SYNCRIP, SYNE2, SYTL2, TAF12, TANC2, TAOK3, TASOR, TBC1D22A, TCFL5, TELO2, TENT2, TFF1, TGFB2,
THRAP3, TM9SF3, TMBIM6, TMED10, TMEM127, TMEM131, TMEM167A, TMEM18, TMSB10, TNRC6B, TOP1, TP53, TPD52, TPR, TPT1, TRAM1, TRIM33, TRIM37, TSEN2, TTC3, TTC39C, TTC7B, TTF1, TTLL10, TUBA1A,
TUBB, TUBB4B, TUBD1, TXN2, UBB, UBE2I, UBL4A, UBR4, UBTF, UIMC1, USP13, USP4, USP8, UTP20, VAMP8, VAV2, VCP, VDAC2, VPS26C, VPS28, VPS53, VPS54, VPS72, WAC, WDR45,
WDR82, WDR83OS, WIPI2, XIAP, XKR6, XRCC5, XRN2, YME1L1, YTHDF1, ZC2HC1A, ZC3H13, ZCCHC14, ZDHHC12, ZHX2, ZKSCAN1, ZNF148, ZNF217, ZNF251, ZNF431, ZNF518A, ZNF592, ZNF623, ZNF804B

Down-regulated or lower (498):
RTN4RL1 UBE3C KAT6B NT5C3A RPS23 TCF25 MAP7 RASAL2 MAPKAP1 TDRKH UTRN PLCB4 SLC41A2 ADCY9 AOPEP CADPS2 FMN1 ALCAM METTL2A ABHD17C CCDC6 CA12 CNOT4 MZT2B SLC39A11
NUP210 ARF3 RPAP2 NXNL2 HS6ST3 JMJD1C PMEPA1 RNF24 STAG2 MRTFB THOC7 BRIP1 VAV3 TRIP11 LYPD6B PTK2 RSRP1 WTAP ORC3 DGKH CCNB2 STK24 MTA3 TCP1 DHDDS
CPEB3 FOXP1 NCOA3 GPC6 OST4 PPHLN1 CDK4 USP32 ANKRD28 CD63 ELP2 TMCC1 TACC3 CAPZB TBC1D14 GNGT1 NRCAM TKT SPOP PTPN4 ECPAS FANCC LRP10 WASHC5 RNF10
H2AC6 TRAPPC8 PIP4K2A ZNF652 PSMD5 NDUFS4 PDS5B GSE1 LAMP2 MREG ELAPOR1 CLDN7 THRB RNF168 HECTD4 XPR1 STARD10 DLG5 PHC3 PHF14 MALRD1 IGFBP5 UGCG HERC4 GSR
B4GALT1 XBP1 CSDE1 SASH1 ORC5 WDPCP SPTSSB ZNF644 EHD1 LARGE1 SCAI XRCC1 SRSF10 AKAP13 IRS1 CCT3 APOOL RAD51B METAP2 SGCG QKI ADIPOR2 BCL2L1 GGA2 PLPP3
HS3ST3A1 CYB561 GREB1L TRPM7 RPL31 COIL ERBB4 FRYL NEMF BMPR2 ERC1 BRD4 ITGB1 CALU SLC25A5 PAN3 WDR70 PANK2 MYBL1 COX7A2 WDR20 ENSA FBXW7 PGR ADCY1
FAM120B HOMER2 ATXN7L3B ACP6 EML4 EGLN1 AK1 GLRA3 EPCAM RFX3 HERC2 RABGAP1 KSR2 HIPK2 AKAP8L LMNA TLK1 PTRH2 PARD3B POLR2L MAP4K4 LGALS8 NUP205 JARID2 PPIB
RMND1 WEE1 PSEN1 PSME4 SULF2 FNBP1 DICER1 UBE2D2 SFXN1 ACACA CENPP TBC1D5 BRK1 GON4L HIP1 TRERF1 ELOVL2 ERG28 EIF3G ZNRF1 LRCH1 TMED8 APP ATF6 MGAT5
MED13L TEX14 SARS2 RALGAPA1 FGF13 NPRL3 METTL16 GULP1 CELSR2 RAD51C FLNB ZNFX1 NEDD9 CDK14 SNW1 LYPD6 NPAS3 SEMA3C LAPTM4B AK8 UBE2B KDM6A AGR3 CNOT2 CCDC93
SCD MPP7 PPP2R2A TAPBP FNDC3B MBD5 ZNF398 NECTIN2 TPBG EEIG1 TUT7 PDS5A GMDS RPL29 PARD3 PRKRIP1 LITAF ZRANB3 NAALADL2 PPP6C ROCK1 NCOR1 PIK3C2B TPD52L1 PTPRG
NHSL1 GALNT6 SLC25A25 DHX15 WWOX PSPC1 KCNK6 CMIP PPDPF KYNU THSD4 ST8SIA6 RBM47 VPS13B PSMF1 MORF4L2 TAF2 KRT18 REPS1 SHLD1 PARD6B RHEB DCAF1 MYOF PALS1
FTO TMEM165 UBC RTF2 KDM2A PDXK VMP1 IL13RA1 MGRN1 CMTM4 TAF1B PCNX4 WDR33 SHTN1 GSTO2 RNF213 TSPAN15 MSH3 ZC3H14 PDE8A MROH1 PDSS2 WDR73 ECE1 EVL
GOLGB1 MPP2 CDC27 ITPRID2 BRAF SENP6 EEF1A2 SOS2 PLCB1 MLPH CFAP44 TBC1D12 TPI1 EZR NCKAP1 EIF4G3 CSNK2A2 ARID4B DCDC2 UGDH FDPS PBX1 GNA12 ARID2 PATJ
RNASEH1 NR1D2 PBX3 CYTH1 TMPRSS4 USP25 RBM39 TPM4 SUCO HRNR TLE1 CHD3 PFDN4 NUDCD1 CLSTN2 MAP4 ABHD12 RTN2 XPO4 INVS CPA6 PCGF3 TOGARAM1 DMXL2 RBPMS
PPP2R3C SUZ12 PIK3R1 CD2AP PTPN2 SH3D19 ODF2 RUNX1 TASP1 MED27 SLC38A1 RAB31 NPNT TBC1D9 CFDP1 DNAJB6 RABEP1 FGF12 KMT5B COX6C SLC25A16 NRG3 SERINC3 DOCK6 LCORL
SETD2 CDH18 GCLC MAST4 CYB5B DNAJC1 CD59 ACAP2 PLSCR1 CDC14A ELOVL1 AFF4 LIN52 SNRPA1 MON2 ITFG1 KDM5B EXOC4 MBTPS1 EYA3 STARD13 VPS41 SCUBE2 ZNF292 EFNA5
CSTF3 GREB1 DHRS7B TMEM64 SFXN2 TMEM164 GLI3 ADARB1 MYO6 ATP5F1B CUX1 NECAB1 DIP2B ADGRV1 COG5 PKIB PPM1H PHACTR4 AMZ1 MRPL37 NCKAP5 EPB41 KMT2C NHS RABGAP1L
FHIT ESR1 CCDC170 SLC16A6 RBBP7 CEP95 MAGED2 OGDH ADAM10 YES1 GFRA1 ATRNL1 THEM6 PHIP MUC16 SMG1 BAZ2B RTN3 MAP4K3 LGALS12 CCSER2 SYNGR2 OLA1 MYB EMP2
SIAH2 FARP2 DIAPH2 RCC2 PTPRF FREM2 MIB1 LRP1B EXOC7 RPS19 DPP8 SLC20A2 FZR1 CELSR1 PRKDC ASH1L RNASE3 SFMBT2 LDLR ARHGAP35 PRKCE H4C3 PRKCH NOP58 MEF2A
PLXDC2 PDZRN3 MMAB DCAKD TMX1 MGA GRHL2 SACK1B FAM193A ETFA CALCR IGF1R STAT1 SREBF1 HIF1A IQANK1 EPC1 PCBD2 BIRC6 APOD KCNJ3 ZBTB4 WASF2
